# Pre-Adipocyte Indoxyl Sulphate Ldl GSE152724 4

Organism: Mus musculus
Source: Enrichr library RNAseq Automatic GEO Signatures Mouse
Set type: genes differentially expressed between conditions of a GEO RNA-seq study

Up-regulated or higher (250):
1700037C18Rik, Acaa1b, Acer2, Acp1, Adat3, Adh1, Adm, Akap12, Alpl, Alyref2, Ankmy2, Anp32b, Anxa5, Apoc4, Aqp7, Arhgap33, Arl2bp, Arpc1a, Arpc1b, Arxes2, Asrgl1, Atp5pf, Atp5po, Atp8b5, Basp1,
Bco1, Becn1, Bola3, Btf3, Ca3, Casp8, Ccdc8, Cdc5l, Cdca8, Cdnf, Cenph, Chchd7, Chd1l, Cited1, Cnih1, Col7a1, Cop1, Copz2, Coq7, Cox5a, Cox5b, Cox7a1, Crcp, Cwc15, Cwf19l1,
Cyb5r3, Cystm1, Dbi, Dbp, Ddah1, Ddit3, Ddt, Denr, Dffa, Dpm1, Dpy30, Dynll2, E030030I06Rik, Eapp, Ebpl, Egln1, Eid2b, Eif1ax, Eif5b, Emg1, Erdr1x, Erh, Exosc1, Fahd1, Fam162a,
Fam177a2, Fkbp2, Frat2, Fundc2, Fuom, Gdi1, Glrx5, Gm10039, Gm10240, Gm10259, Gm10263, Gm10443, Gm12222, Gm12250, Gm13370, Gm13736, Gm14519, Gm14760, Gm15280, Gm3052, Gm37988, Gm4217, Gm5884, Gm6741, Gm7862,
Gm8355, Gmpr2, Gng2, Gsta4, Hadha, Haus1, Hbs1l, Higd1a, Hnrnpa0, Hoxa7, Hypk, Ier3, Ifit3, Ifit3b, Ift43, Igf2bp2, Il11ra2, Iqgap2, Itgb2, Itpk1, Jtb, Kcmf1, Kdg4, Larp1b, Lbx2,
Lgals12, Limk1, Lonp1, Lrg1, Lrrc39, Ltc4s, Mospd1, Mpc2, Mrap, Mrfap1, Mrpl18, Mrpl42, Mrpl51, Mrps15, Mrps17, Mrps21, Mrto4, mt-Nd3, mt-Nd5, Mtres1, Mxi1, Naca, Ndrg2, Ndufs6b, Ndufv3,
Nek3, Nolc1, Nub1, Nuggc, Nupr1, Nxt1, Oit3, Osgin1, Pals2, Paox, Parl, Pck1, Pclaf, Pcsk4, Pcyt2, Pdap1, Pdf, Pdk3, Pfdn6, Pfkl, Pgrmc1, Pgrmc2, Phax, Phf5a, Phyh,
Pigl, Pla2g12a, Plaat3, Plp2, Pnrc1, Polr2j, Polr2l, Polr2m, Ppic, Ppp1r7, Prelid2, Prxl2a, Pxmp2, Qdpr, Rbpms, Rfxap, Rnaset2a, Rnf113a1, RP24-560O24.2, Rpl14, Rpl23, Rpl36al, Rpl37, Rpl6, Rplp2,
Rps11, Rps12, Rps13-ps2, Rps19-ps6, Rps26, Rps27rt, Rps28, Rps29, Rps6, Rps8, Rraga, Rrs1, S2bpcox16, Sdha, Serpina3g, Sh3glb1, Slc35b1, Snf8, Snrpa1, Snrpf, Snrpg, Spag7, Srsf9, Stx4a, Stxbp2,
Taf11, Tcp1, Tdg-ps2, Timm17a, Timm23, Timp3, Tmem240, Tnfrsf23, Trim6, Trim67, Trp53inp2, Tsg101, Tspan33, Ube2d-ps, Ube2n-ps1, Ubxn8, Ufc1, Ung, Usp50, Wdr70, Wfdc12, Wipi1, Yju2, Ywhah, Zfp775

Down-regulated or lower (250):
Slc39a14 Adpgk Lrig3 Prss12 Oas1a Trub2 Itgav Epha2 2510039O18Rik Frmd6 Galnt9 Errfi1 Txnip Ptx3 Stim1 Edil3 Tpbg Exo5 Nrp1 Tfdp1 Bmf Adar Mideas Sdr42e1 Vcam1
Kansl1 Gm44126 Rpl14-ps1 Chst15 Qsox2 Pip5k1a Man2b1 Serinc5 Fzd7 Gpr173 Fn1 Spon2 Il1rap Mmp11 Slc37a2 Ncs1 Tbc1d14 Patz1 Nup98 Thbs3 Srpx2 Zfp984 Sema3f Zfp36 Ipo8
Sox9 C1rb Adam23 Gpsm1 Pcdhgb6 Scn2a Parp8 Ndrg4 Mras Ggt7 Zscan2 Fbxo25 Thbd Bbs1 Rtp4 Slc30a5 Rab31 Olfml2b Lrrc8a C1ra Jak1 Pam Pxdn Tle1 Fbln2
Pygo2 Tmem43 Mpzl1 Slc23a2 Vipr1 Faf2 Lrsam1 Mmp15 Ctsk Fzd1 Msantd4 Colgalt1 Fam43a Irf7 Tsku Manba Zfp52 Gja1 Egfr Rbm15b Sav1 Fst Dusp6 Acvr1 Trim45
Kremen1 AU021092 Col5a2 Flcn 9530068E07Rik Cpe Ifnar1 Zfp862-ps Ptk7 Rest Trmo Erbb2 Egr1 Tada1 Slc12a7 Gramd4 Pkdcc Ccn1 Ndst2 D030056L22Rik Fbxo46 Vangl2 Gas6 Vegfd Chst10
Col4a5 Irf9 Nsg1 Cyp2e1 Clcn7 Ggta1 Gm9531 Col12a1 Pcdh18 Prl2c5 Pdia4 Erlin1 Arsb Dact3 Plat Raf1 Zbed3 Ggnbp1 Uhrf1 Alyref Cd44 Dlg3 Chpf2 Adamts1 Dhx35
Abr Siae Apod Pgpep1 Abhd2 Tvp23a Rundc1 Extl2 Nid2 Fgfr3 Reck Gas1 Tollip Tbx18 Slc45a4 Clca3a1 Lbh Ncstn Fgfr1 Ggt5 Pdgfc Zbtb24 Clstn1 Smad1 Phaf1
Kirrel1 Ppp1r8 Zfp111 Dennd2a Tspan9 Loxl3 Plpp3 Rapgef2 Glt8d2 Agrn Zscan20 Ces2g Sema3c Pcdhgb4 Slc9a9 Brd2 Mtmr3 Atp1a1 Icmt Mcu Lrig1 Mndal Gbp3 Klhl9 Abtb2
Atp8b2 Mrc2 Tob2 Foxred2 Tnfrsf1b Ddx31 Ncoa5 Pdgfrb Gm4724 Vasn Nsmaf Mn1 Repin1 P3h1 Trp53bp2 Wdr82 Cdon Vwa5a Fas Ntn1 Apbb2 Lzts1 Tm9sf1 Camk2g Tent4a
Anxa11 Rtl3 Igf2r Vldlr Cdh11 Fstl1 Xaf1 Tnc Wrnip1 Gtf2e1 Plekho1 Pramel12 Tmem268 Hyou1 Ganab Cnnm4 Boc Notch1 Tesk2 Ano6 Tor1b Ust B4galt5 Tubgcp3 Spry4

Study: GSE152724
